Organism: Homo sapiens
Source: Enrichr library LINCS L1000 Chem Pert
Set type: genes differentially expressed after treatment with a drug or compound
Resource: https://clue.io/

Up-regulated or higher (35):
- FAM149A (family with sequence similarity 149 member A)
- AMACR (alpha-methylacyl-CoA racemase)
- KCNK7 (potassium two pore domain channel subfamily K member 7)
- BHLHE40 (basic helix-loop-helix family member e40)
- ESR1 (estrogen receptor 1)
- TBC1D1 (TBC1 domain family member 1)
- CD47 (CD47 molecule)
- ARHGAP25 (Rho GTPase activating protein 25)
- AKR1B1 (aldo-keto reductase family 1 member B)
- IL21R (interleukin 21 receptor)
- KPNB1 (karyopherin subunit beta 1)
- CDC40 (cell division cycle 40)
- ZNF821 (zinc finger protein 821)
- KATNA1 (katanin catalytic subunit A1)
- OLFML2B (olfactomedin like 2B)
- LCN2 (lipocalin 2)
- IFNA2 (interferon alpha 2)
- BAZ2A (bromodomain adjacent to zinc finger domain 2A)
- ACSBG1 (acyl-CoA synthetase bubblegum family member 1)
- ZNF365 (zinc finger protein 365)
- SH3BP5 (SH3 domain binding protein 5)
- CYLD (CYLD lysine 63 deubiquitinase)
- AURKA (aurora kinase A)
- ABHD2 (abhydrolase domain containing 2, acylglycerol lipase)
- ATXN7L1 (ataxin 7 like 1)
- CDKN2A (cyclin dependent kinase inhibitor 2A)
- GNG5 (G protein subunit gamma 5)
- PRPF4 (pre-mRNA splicing tri-snRNP complex factor PRPF4)
- FANCI (FA complementation group I)
- SMAD3 (SMAD family member 3)
- TMEM165 (transmembrane protein 165)
- KAZN (kazrin, periplakin interacting protein)
- CTRB2 (chymotrypsinogen B2)
- BNC2 (basonuclin zinc finger protein 2)
- ASIC2 (acid sensing ion channel subunit 2)

Down-regulated or lower (39):
AAGAB STX1A ARL6IP4 ZNF839 CDC14B IDH2 COX7A2 LAPTM5 ATP2A3 NPRL3 NENF DNAJA2 GRB10 CREBBP ATXN2L NOTCH1 ZPBP PAK4 NHLRC2 BAHD1 EPAS1 H2BC8 NET1 CHD7 ATP6V0A1
IRF5 ADGRB1 CAPN9 WIPF2 GAR1 GNB5 ELK1 FFAR2 AAK1 COX7B YRDC KLF3-AS1 LHFPL6 CEP104

Gene set: CPC018 MCF7 24H-ssr 69071-10.0
